Rhizocarpic-Acid
Homo sapiens, Enrichr library LINCS L1000 Chem Pert Consensus Sigs

Set type: genes differentially expressed after treatment with a drug or compound
Resource: https://maayanlab.cloud/sigcom-lincs/#/Download

Up-regulated or higher (245):
SPATA20, SDC1, PLK2, CEACAM5, CDH17, YWHAQ, PLS3, HNRNPA2B1, ROCK2, P3H2, IL1B, IGFBP6, SULF1, NAT1, CEACAM7, HSPA5, CD38, ALCAM, CITED2, PEG10, UBE3C, SOX9, MALL, RHOH, ABCB1,
UGT2B17, SNX7, HPGDS, PPP2R5E, SLC25A13, SERPINE2, XPO1, CA12, AKR1B10, ZMIZ1, FLI1, CDHR5, TUBB3, ALOX5AP, LY96, HHEX, KIT, NEDD9, AUTS2, ZSCAN18, SORL1, AOC1, TMEM131, ENPP2, DHRS11,
ACTR2, PCP4, PVALB, RIDA, CAB39, PBX3, MRPS2, EIF4G1, SH3BP4, ISOC1, MYO5C, RGS1, BTK, FZD5, CXCL13, PRUNE2, TCF21, TPSAB1, ZBED2, PSMD2, CA2, RAPGEF2, KLF6, ITFG1, MTERF3,
STAT1, CTNND1, LMNB2, PFKP, HMGB2, GAL, CHMP3, TNFRSF11B, MICAL2, LYZ, AR, INPP5F, AKR1C3, RBM47, GEM, GNAQ, JCHAIN, KLK12, BCL2A1, CTSA, UBE3B, RALB, SLC2A5, PRODH, GLS,
RABGAP1, CD37, TPK1, GATM, CD200, RTN4, AMACR, ASPA, CDH11, PLAC8, CDH16, GALNT6, MAP7, TSPAN8, NHERF1, CALML3, PLCB1, MVP, CXCL9, FLT3, THY1, ITPR1, MSH2, TNFRSF17, PLXNC1,
HEPH, INTS3, KANK2, IL2RG, NFKBIE, ARMCX1, CKS2, POU2AF1, HPGD, AIM2, CASD1, ALDH2, ZDHHC13, RNF43, SERPINI1, CASP7, RGS13, TFF3, PSMF1, PJA1, AK1, PCNA, PSMD11, CTSZ, NDNF,
DNAAF5, PTGER4, GPNMB, SNTB2, CALB1, MZB1, GALC, NEBL, ADAMTS2, SKAP2, TMEM176B, ZFAND5, IL13RA2, PPP1R13B, CAMK2N1, ALDH3A1, PLOD2, BNC2, CREB1, GCNT3, SPRY2, IGLL1, PARM1, C2CD5, COL6A3,
MME, SMAD1, SYNE1, YWHAH, TXN, JPT1, CYTIP, ANKRD27, BMP2K, TP53I3, CDC20, TNS3, CLTB, CNNM4, EEIG1, LRPPRC, RHOBTB1, CRNKL1, MYO15B, MCTP1, CTBP2, GALNT10, C1QB, EAF2, RARRES2,
CEACAM6, FHOD3, NOL3, BDKRB1, SIRPA, CRYM, TUBB4B, NR2F1, ATP10D, TFRC, UCHL1, MSRB2, KPNA2, HMGB1, GNA11, TMEM176A, MMP12, SMYD2, BMP2, HSPH1, ZBTB38, STEAP1, NUP85, TXNDC9, SELENBP1,
IL6R, MYOF, SET, IFRD2, STAP1, AHCYL2, IPO13, ALDH1A1, FERMT1, GCA, TPSB2, OPN3, CPA3, IMPA2, CSE1L, DYRK3, CD79A, FBXW2, HNRNPM, TPM4

Down-regulated or lower (242):
EFNA1, TMEM258, BTG3, MYH3, MRPS16, OAS2, MYBPC1, OAS3, CAPN6, MT1M, ANXA10, IFITM3, KRT10, S100P, PDLIM5, AQP3, EIF2S3, IFI44L, ATP6V1F, SLC39A6, MT1E, STT3A, UCP2, SFRP1, DPH5,
EGFL6, COX6B1, GNAS, PDGFC, VTCN1, SCUBE2, SCGB1A1, ITIH5, MYDGF, SLC6A14, CDKN1C, MFSD12, KCND3, SYCP2, PEG3, HMOX1, FKBP2, TF, AHNAK, YIF1A, SYNM, FOXC1, IL17RB, CALHM2, DHX40,
CDKN2C, AKR7A2, SAR1B, NDUFAF3, PSAP, TSPAN13, IFITM1, SLPI, ZNF586, ATF3, F5, ASCC1, WSB1, COPE, PSAT1, SCD5, IFI44, PID1, HIP1R, BEX1, CSPG5, F12, MMP7, IFI6, EEF1A2,
MKNK1, SHC1, APOL1, GNLY, CYP1B1, HIGD2A, RAMP1, PRAME, SDC4, MT1G, GANAB, PROM1, TUBB6, USP18, ADAMTS5, EHF, ALDH1A2, PYROXD1, SSR4, PLAT, MT1X, NKX3-1, NPY1R, DNAJA3, NFIB,
NHP2, CDCA4, PRR7, KRT5, RFC5, PIGP, EIF5A, TMSB15A, NCAM1, KLHL21, PCSK6, MAGEA12, COMT, LDLRAD4, NUPR1, TIMM9, TXNIP, RDX, CARHSP1, APOD, SERF2, RASGRP1, LY6E, DEGS1, MFAP5,
COL15A1, TIMP3, ARF3, OGFOD3, SORT1, TNNT1, PDLIM4, ILK, MFAP3L, TMEM59, HMG20B, UQCR10, ARL6IP5, SOX11, TNFAIP2, ANOS1, DLX2, MT2A, TACSTD2, PRDX2, CCNB1IP1, KRT17, ZSWIM8, PLBD1, SCGB2A1,
TNNI2, CNIH1, LGALS1, PTX3, ASS1, IGFBP1, RYR1, CNPY3, EPN2, SLCO3A1, DLK1, SPARC, SERPINA3, PRMT1, PLAAT1, VPS28, TRIM29, ZW10, ACSL1, SSR3, NPEPL1, CHMP2A, SCGB2A2, CD9, AMIGO2,
MT1F, MMP11, NMU, CTBS, MSX1, GDF15, RBPJ, LAP3, ENO3, CCL5, ANXA5, PSMA5, SERPINA5, POLR2I, DHRS3, ELOVL5, MT1HL1, CXADR, NDRG2, SPARCL1, SFXN3, ISG15, ELF5, PNMA8A, TMEM45A,
COQ8A, LEF1, MT1H, TMT1A, SLC25A11, ATP2B4, ADAM8, ING4, RTN2, KRT15, EMP1, HSPA13, MTHFD2, NELFE, CSF1R, OXCT1, MPZL2, NFAT5, RGS10, RNF167, NDUFA3, ELOVL4, FXYD3, CASP8, TGFBR3,
AQP1, CYP1A1, IL1RN, WDR45, ARHGEF6, CFD, AGR2, SUSD4, SERPINB5, DIDO1, JAM3, GABRP, MAFB, CHSY1, PLD3, EMC3, DSP
